Organism: Mus musculus
Source: Enrichr library RNAseq Automatic GEO Signatures Mouse
Set type: genes differentially expressed between conditions of a GEO RNA-seq study

Up-regulated or higher (249):
Tspan1, Anxa9, Pwwp4b, Ccr8, Calca, Chsy1, Mpc1-ps, Klrc1, Ostf1, Gm4986, Trmt112-ps2, Jph1, Kcnf1, Cdk2ap1rt, Cfap74, Eif2ak3, Nkg7, Ighv1-34, AC125149.3, Gsdmc4, Pdgfb, Rgs16, Serpina3f, Hmgb1-ps2, Pdcd1,
Tusc3, Cxcr6, Itpk1, Dennd11, Cyp11a1, Itgb1, Nrros, Ramp1, Ackr2, Sema7a, Crip1, Igkv4-72, Rap2a, Ptpn13, Socs3, Gas7, Rhbdl1, Map2k3, Slc44a4, Gm7972, H3c14, Laptm5, Krt8, Ermn, Mep1a,
Gsdmc2, Fnip2, Hnf4a, Bcl2a1b, Igkv15-103, Psmd9, C030005K15Rik, Cryba4, Gcg, Sprr2a2, Uty, RP23-354L15.1, Prph, Gja8, H3c4, H3c3, Fes, Styx, Serpina3g, Mab21l1, Tmem254, Myo1a, Ormdl3, Arhgef26, Pparg,
Unc13b, Ptpn5, Cfap157, Angptl2, Pag1, H2ac7, Slc15a2, Xrcc2, Muc13, Myb, Eif2s3y, Tmem120a, Txnl4a, H3c2, Sema4a, Gm5541, Gm12485, H2ac4, Krt19, Bmf, Impa2, Atp12a, Cd82, Ppp1r16b, Igkv17-127,
Dmbt1, Cabp1, Gm19353, Nipal4, Klk1b9, Eeig1, Ctla4, Chac1, Ccl5, Nr1h5, Tnfrsf1a, Trav7d-2, Vipr2, Flt4, AIM1, Bcr, Ccdc85a, Il21, Rgcc, H3c15, Adam17, Thap12, Nnat, Ms4a8a, Ddx3y,
Krt83, Epas1, Rps3a2, Cdt1, Cltb, Sult6b2, Alox8, Pip4k2a, Igkv6-23, Gm7993, Ccl4, Trp53i11, Ccl3, Vash1, Pex39, Rgs2, F2r, D030056L22Rik, Ighv1-52, Fabp5, Ccl21a, GM28372, Mmrn1, Dio2, Catspere2,
H3c13, Spp1, Hip1r, Acod1, Gm2897, Zfp1009, H2az1, Ptprs, Lilrb4b, Myh14, Ctsd, Ca1, Ptgfrn, Adora2b, Nabp1, Adarb1, H3c10, Igkv1-110, Plek, AI467606, Pln, Ugt1a6b, Gm12070, H2ac23, Ckmt1,
Slc37a2, Lypd8, Ighv8-11, Cyp3a13, Mapkapk2, Tubb6, Rgs1, Mxd1, Adam9, Mgmt, Ccn4, Ccr3, Npb, B3gnt7, Tlcd3a, Epdr1, Lilrb4a, Lrp8, Nr1d1, Ighv1-82, Themis, Ighv1-26, Entpd1, Palld, Slc17a6,
Ugcg, Gm42674, Ppfibp1, Slc18a1, H2bc4, Slc5a8, Cdc42ep3, Slc6a4, Sirpb1b, Cxcr3, Gm20474, Arnt2, Stk32c, Rassf8, Tgm3, Csf1, Metrnl, Mrpl4, Rasd2, Prkch, Gm14382, Gm13231, Casp3, Inava, Pigr,
Ifng, Ighv1-12, Ighv7-1, Chst2, Ccn2, Spats1, Sprr2a1, Litaf, C1qtnf6, Wnt11, Nck2, Igfbp7, B930094E09Rik, Rab11fip4, Baz1a, Cdk6, Tbx21, Tnfsf11, Ptpn3, Il1r2, Gla, Gm8806, Coxfa4l3, Glrx

Down-regulated or lower (250):
Acsf2, Unc5b, Gm13244, Nanp, Ift70a2, Gm43064, Prps1l1, Trim30d, Gpat3, Igkv12-41, Gkap1, Neurog2, Matn2, Mvb12b, Cux1, Mlh3, Hic1, Pik3r3, Nos3, Or5k1b, Stap1, Ttc28, Ankrd23, Marveld1, Mipol1,
Josd2, Prr5l, Hpcal1, Tgfbr1, Sgsh, Arid4a, AC132444.1, Atg9b, Actn1, Sardh, Gm14251, Tcaim, Gm13680, Cfap96, Atosa, Rgs9, Gm5898, Entrep3, Npnt, Plscr1, Igkv8-28, Ap4e1, Nckap5, Mapre3, Thumpd2,
Cd83, Gm11760, Ighd, Lekr1, Il18r1, Nim1k, Mrgpra3, Ahrr, Mgst2, Ccl20, Gcnt2, Optn, Trio, Bet1l, H2-Ob, Thtpa, Haghl, Gm13283, 2310034G01Rik, Tmem131, Ttn, Cd96, Slamf6, Phf11c, Acp3,
Tcn2, Gm7278, Zbtb18, Rec8, Kif19a, Gm17052, Pnck, Ppm1l, Cpt1c, Trav6n-5, Matk, Selenok-ps8, Cpox, Mmp24, Nfe2l2, Gm13534, Prpf40b, Igkv4-61, Prr22, Slc39a5, Kit, Gprasp2, Gemin4, Suclg2, Gm43302,
Ric8a, Cldnd1, Zfp993, Slc26a11, Ppcdc, Fam167a, Gm7206, Gm5621, Obscn, Rcbtb2, Gm12435, Fgd6, Gm2574, Slc12a7, Zfp516, Slc28a2b, Magi1, Arap3, Lamtor3l, Mrtfb, Stxbp5, Trub1, Rasgef1b, Slc19a1, Wls,
Daw1, Gm20518, RP23-99B10.5, C2cd4b, Tiparp, Dppa1, Pcyt1a, Ephx1, Fam181a, Prm2, Gm15421, Des, Stard6, Cpsf3, Ywhaq-ps3, Zfp827, Rps13-ps1, Hspb1, Gm5138, Kpna2-ps, Asic3, GM21958, Pwwp4a, Tuft1, Ccr6,
Sccpdh, Zfp672, Mctp1, BC029722, Pkd1l1, Tmem198b, Neb, Gm3629, Rpl13-ps6, Gm12693, Boc, Frmd5, Oit3, Tmem254, Igkv5-48, Neu3, Ovca2, Gm9443, Gm7816, Cd69, Ccno, Trav6-3, Afdn, B4galt4, Smg6,
Gm12187, Dpy19l3, Gbp2b, Itgad, Eeig2, Calcoco1, Mynn, Thnsl1, Smap2, Naga, Ret, Slc2a6, Plekha1, Tspyl2, Fgf16, Zfp982, Ap5b1, Odc1, Galnt9, Ankrd46, Rasgrp4, Nipal1, Zfp36l1, Gm7364, Arhgef11,
Scpep1, Capn3, Lrrc25, Gm14682, Aftph, Ppa2, Add3, Dsp, Gvin-ps3, Prg4, Itgae, Ighm, Cyth3, Nynrin, Acot11, Fam110c, Gpr15, Brme1, Abcb5, Asb2, Lpar6, Ky, Tifa, Specc1, Zfp433,
Sh2b3, Timd5, Impg1, Gzma, Gm4767, Ccdc90b, Gngt2, Dtx3, Rhov, Vangl2, Tlr7, Zbtb25, Exoc3, Ppm1h, Abi3, Adgrg5, Spcs3, Trav6d-5, 4930503L19Rik, Zbtb4, Nav2, Shfl, Cbr3, Gm14399, Gm14288

Gene set: Aryl Hydrocarbon Preferentially Marks GSE106083 1
Study: GSE106083
